GPR113 knockdown 96h A375
Homo sapiens, Enrichr library L1000 Kinase and GPCR Perturbations

Set type: genes differentially expressed after knockdown, knockout, mutation or overexpression of the named gene
Resource: https://clue.io/

Up-regulated or higher (300):
OFD1 HLA-DRB4 PLA2G2E AHDC1 RPL3L SYT1 IRS1 VAMP5 UBE2K SLC35E2B REPS1 OSBPL2 ARHGAP24 CHPF DCHS1 NUDT2 PACS1 TTTY14 ZCCHC4 CBLIF ARRB1 SUZ12 KATNA1 GATA4 FMO5
NR2C2 TRABD ZKSCAN1 TNNI3K GABBR2 DLGAP1 MCF2 PPP4R4 GHR NPY5R GLUD2 ZMYM6 MIS12 FRS3 DNAAF5 OBSCN YIPF1 C11orf58 DLX4 C8G KIF5C IL21 CHAT MRPS18A PHAF1
MRPS18B TIGD6 IFT27 H1-3 MRTFB LLPH FBXW4P1 KCNA2 LRRC1 MTHFR DACT1 NOL10 SLC22A6 MED31 TRMT9B MDM2 SIAH1 OTUD7B C3orf52 DDX43 SEC24B RGS7 SRF CPNE6 GRIK3
OR1A1 PHF14 MSANTD2 GRPR PALB2 ZMAT5 EHD4 LOC155060 SERTAD3 RGSL1 LOC100134713 HTR1E LOC100287483 GBA1LP SLC17A1 AARSD1 ARPIN MYO15B TGIF2 C1orf35 LINC00474 PSME3IP1 ID2 GBX1 MLH3
KCNJ4 GRIA4 ANP32A-IT1 B3GALT4 NOX3 SETD4 POLL EID1 HTRA2 NPR3 HLA-DOA DCC SSTR3 SH3YL1 GLRB DGKA NEUROG3 ADM2 STEAP1 LILRP2 HGSNAT ZCWPW1 UPK2 LOC100130741 ABCB11
PLAAT2 RAD51B RLN1 DPY19L4 TSEN2 H2BC10 EDIL3 ZNF862 TCAP SOX1 KANK3 XPNPEP3 ASMT ZFAND3 TMOD2 ELAC2 MINDY2 KLHL28 UST MSH2 PHEX TIMM8A RIN3 DUSP26 PON1
RABEPK SLC25A30 KCNH1 DOK2 EIF3J WDR45B LAMA1 MRPS11 CCNP NSG2 CBLN1 CSNK1A1 AFDN MYCNOS NPHS1 TSPO2 HAX1 CDKL5 MCF2L-AS1 BTN3A2 CD180 DDX49 ZNF215 RAP2B LDB3
NGB ELOVL5 OCM2 ZNF202 TRIM17 PAH COL19A1 IFT140 EPS15L1 TRPC7 PLEKHO1 RBMS2 GAD1 YY1AP1 ART1 FBXL18 GATB TAF6L CLEC4A GART MC3R HTR7 LYRM9 IER5 ADCYAP1R1
USE1 TRIM15 MVK GLA KIF23 GALK2 CDKAL1 BAIAP2L2 SIRT5 ZNF174 TCF20 FAM193A CEP152 AP1G1 IRF5 INSL3 ANKRD34C ITGAL ATP4B DMRT1 TLL2 TNNT3 COX6A2 FN3K ZNF280B
CHD5 WNT2B MEGF8 EFNB1 MALT1 FAM76A SEMA4G PRDM10 SERPINC1 ACTL7B PRKCE SCAF4 PACC1 BTN2A2 COQ7 SLC26A1 DVL2 PDE12 ZNF764 PLSCR2 PTPN21 SGCA C9ORF38 YY2 PATJ
KLHL1 HPX TLR3 LOC92249 TPT1P8 RABEP1 PIAS1 SCN2B FKBP4 SPAG8 PLEKHA5 RPL35A FAM182B RAB40A RAPGEF2 VDAC3 ATPAF2 ACTL6A GSTO1 FBXO24 UBXN2B LAMA4 C1orf50 AVPR2 SRSF10
C22orf46P GNMT MAD2L1BP JHY TBL1Y RGS12 RASAL2 LINC01963 MYOM1 MILR1 TMEM156 LOC100130331 PNISR CTRL MMP12 BORCS8 CLDN11 MED17 OR7C1 YBX3 DST MRM1 DUS2 H3-4 ABO

Down-regulated or lower (300):
A2M A4GNT AAK1 ABCA4 ABCC6 ABHD6 ACR ADAM15 ADGRD2 ADH7 ADIPOR2 ADPRH AKAP13 AKAP4 ALG8 ANKRD17 ANKRD6 AOC4P ARMC8 ASAP3 ASPH ATF6B ATP5F1D ATP6V0A2 ATP8A2
AZI2 BBOX1 BCL9 BCORL1 BLTP2 BUB1 C2CD2L C2orf72 CALD1 CARD14 CATSPERZ CCDC57 CCNL2 CCNO CCR5 CCT5 CDC25A CDC42EP2 CDKN2B CEACAM3 CERS2 CHD4 CHD8 CHP2 CLASP1
CLDN14 CLDN6 CLEC2B CLSTN1 CNOT1 CNPY4 CNTNAP1 CORO7 CTAG2 CWC25 CYLC2 CYP11B2 CYP2A7 DDC DEPDC5 DNAH2 DNAJC16 DNM1 DNM2 DPF2 EBI3 ECPAS EDRF1 EMILIN1 EPB41L4B
EPHB4 FABP1 FABP4 FAM163A FAM3A FBP1 FCGRT FHOD1 FMO1 FMO6P FNDC8 FOXJ1 FTSJ3 FURIN FUT3 FZR1 GABARAPL3 GABPB1-IT1 GCGR GIPR GIT2 GJB3 GLE1 GMCL1 GNB5
GNL3LP1 GPD1 GPI GPR31 GPSM2 GRIP2 H1-10 H2BC13 H3C11 HCFC2 HERC2P3 HFE HGC6.3 HLA-DPA1 HSD17B4 HSF2BP HSPG2 HTR1D HUWE1 IARS2 IFT46 INPPL1 IP6K1 IRAK4 KCNA4
KCNK7 KCTD2 KDM4D KLF5 KLK7 KRT35 KRT37 KRTAP5-9 LARGE1 LDLRAD4 LGALSL LMO1 LOC399491 LOC441601 LOC646934 LRP8 LRRC31 LTB4R LYPLA1 LYPLA2P1 MAP1A MAP3K6 MAP4K2 MAPRE3 MAS1
MEGF9 MKS1 MLH1 MMP14 MOB4 MRPL35 MS4A5 MTARC2 MTOR MUC13 MVD MYO9A N4BP2L2-IT2 NAA11 NAA80 NBEA NCSTN NDN NDRG3 NDUFA10 NDUFB6 NDUFS1 NECAP2 NECTIN1 NFASC
NFKB2 NISCH NOS2 NPAT NPPA NRP2 NTHL1 NXPH4 ONECUT1 OR1D2 OSBPL10 OSMR OTUB1 OTULINL PADI3 PAPOLG PCDHA2 PFKFB4 PGK2 PHF20L1 PHF7 PHKA2 PIERCE1 PIGZ PIK3C3
PITX2 PKP3 PLA2G4A PLEKHB1 PLIN2 PNMA2 POU3F1 PPIB PPIG PPP2R5B PRDM2 PRND PROZ PRPS1L1 PRRC1 PRRC2C PRSS21 PSMB1 PTPN11 PTPRH RABEP2 RABIF RABL3 RALGAPB RAN
RBM10 RBM5 RECQL4 RFPL3 RFX7 RIMS3 RNASEL RNGTT RPS15A RUFY2 SART3 SASH1 SDC1 SDK2 SEMA6C SETD2 SFMBT1 SGCB SIGLEC8 SIX2 SKP2 SLC12A3 SLC19A3 SLC22A14 SLC30A5
SLC35A3 SLC38A12 SLC52A2 SLC7A1 SMPD1 SMPDL3B SNAP25 SND1-IT1 SOCS6 SPATA6L SPTBN4 SRPRA ST8SIA4 SUOX SYCP2 TAOK2 TBC1D1 TERF2IP TGFBR3 TMEM131 TP53BP2 TRIM66 TRIM68 TSKS TTI2
TUT4 UBQLN3 UFL1 UMPS USP5 WNT8B WWOX XIST ZBTB1 ZBTB40 ZBTB7B ZFTA ZGPAT ZKSCAN3 ZMYND8 ZNF146 ZNF287 ZNF3 ZNF484 ZNF507 ZNF574 ZNF609 ZNF654 ZPBP ZSWIM8
